Organism: Homo sapiens
Source: Enrichr library LINCS L1000 Chem Pert
Set type: genes differentially expressed after treatment with a drug or compound
Resource: https://clue.io/

Up-regulated or higher (68):
- ABCG1 (ATP binding cassette subfamily G member 1)
- ACTC1 (actin alpha cardiac muscle 1)
- AKR1B10 (aldo-keto reductase family 1 member B10)
- AKR1C1 (aldo-keto reductase family 1 member C1)
- AKR1C2 (aldo-keto reductase family 1 member C2)
- ALDH1A1 (aldehyde dehydrogenase 1 family member A1)
- ALDH3B1 (aldehyde dehydrogenase 3 family member B1)
- ALOX5 (arachidonate 5-lipoxygenase)
- ALOX5AP (arachidonate 5-lipoxygenase activating protein)
- ANK3 (ankyrin 3)
- ANXA4 (annexin A4)
- ASNS (asparagine synthetase (glutamine-hydrolyzing))
- CA12 (carbonic anhydrase 12)
- CASP4 (caspase 4)
- CAV2 (caveolin 2)
- CD200 (CD200 molecule)
- CDA (cytidine deaminase)
- CHEK2 (checkpoint kinase 2)
- COL3A1 (collagen type III alpha 1 chain)
- COL9A3 (collagen type IX alpha 3 chain)
- CREB1 (cAMP responsive element binding protein 1)
- CRYAB (crystallin alpha B)
- CXCL5 (C-X-C motif chemokine ligand 5)
- DDX3Y (DEAD-box helicase 3 Y-linked)
- EFEMP1 (EGF-like fibulin extracellular matrix protein 1)
- EIF1AY (eukaryotic translation initiation factor 1A Y-linked)
- FAM149A (family with sequence similarity 149 member A)
- FBN2 (fibrillin 2)
- GATM (glycine amidinotransferase)
- GPX3 (glutathione peroxidase 3)
- H1-2 (H1.2 linker histone, cluster member)
- HLA-DRA (major histocompatibility complex, class II, DR alpha)
- HOXC10 (homeobox C10)
- HOXC6 (homeobox C6)
- IFITM3 (interferon induced transmembrane protein 3)
- IGF2BP3 (insulin like growth factor 2 mRNA binding protein 3)
- KDELR3 (KDEL endoplasmic reticulum protein retention receptor 3)
- LCN2 (lipocalin 2)
- MAGEA3 (MAGE family member A3)
- MAGEA6 (MAGE family member A6)
- MAOA (monoamine oxidase A)
- ME1 (malic enzyme 1)
- MLF1 (myeloid leukemia factor 1)
- NRP1 (neuropilin 1)
- PAPSS1 (3'-phosphoadenosine 5'-phosphosulfate synthase 1)
- PHKB (phosphorylase kinase regulatory subunit beta)
- PIPOX (pipecolic acid and sarcosine oxidase)
- PIR (pirin)
- PKIA (cAMP-dependent protein kinase inhibitor alpha)
- PLS3 (plastin 3)
- PRAME (PRAME nuclear receptor transcriptional regulator)
- RAB40B (RAB40B, member RAS oncogene family)
- RAB4A (RAB4A, member RAS oncogene family)
- RARRES1 (retinoic acid receptor responder 1)
- RPS4Y1 (ribosomal protein S4 Y-linked 1)
- SCNN1A (sodium channel epithelial 1 subunit alpha)
- SEL1L3 (SEL1L family member 3)
- SELENOW (selenoprotein W)
- SERPINE2 (serpin family E member 2)
- SULT1C2 (sulfotransferase family 1C member 2)
- TBC1D16 (TBC1 domain family member 16)
- TFPI (tissue factor pathway inhibitor)
- TFPI2 (tissue factor pathway inhibitor 2)
- TGM2 (transglutaminase 2)
- TMEM47 (transmembrane protein 47)
- TP53I3 (tumor protein p53 inducible protein 3)
- VWA5A (von Willebrand factor A domain containing 5A)
- WFDC2 (WAP four-disulfide core domain 2)

Down-regulated or lower (132):
- ABL1 (ABL proto-oncogene 1, non-receptor tyrosine kinase)
- ADM (adrenomedullin)
- ADO (2-aminoethanethiol dioxygenase)
- ADRB2 (adrenoceptor beta 2)
- AHNAK (AHNAK nucleoprotein)
- AHR (aryl hydrocarbon receptor)
- APOLD1 (apolipoprotein L domain containing 1)
- ARL4C (ARF like GTPase 4C)
- AZGP1 (alpha-2-glycoprotein 1, zinc-binding)
- BASP1 (brain abundant membrane attached signal protein 1)
- BCL6 (BCL6 transcription repressor)
- BHLHE40 (basic helix-loop-helix family member e40)
- BMP4 (bone morphogenetic protein 4)
- CBR3 (carbonyl reductase 3)
- CCN1 (cellular communication network factor 1)
- CCN2 (cellular communication network factor 2)
- CCNE2 (cyclin E2)
- CDC25A (cell division cycle 25A)
- CDCA4 (cell division cycle associated 4)
- CDK5R1 (cyclin dependent kinase 5 regulatory subunit 1)
- CDKN1B (cyclin dependent kinase inhibitor 1B)
- CEBPB (CCAAT enhancer binding protein beta)
- CHN1 (chimerin 1)
- CHSY1 (chondroitin sulfate synthase 1)
- CREBBP (CREB binding lysine acetyltransferase)
- CXCL13 (C-X-C motif chemokine ligand 13)
- DDIT4 (DNA damage inducible transcript 4)
- DLC1 (DLC1 Rho GTPase activating protein)
- DNAJA3 (DnaJ heat shock protein family (Hsp40) member A3)
- DNAJB1 (DnaJ heat shock protein family (Hsp40) member B1)
- DPYSL3 (dihydropyrimidinase like 3)
- DUSP4 (dual specificity phosphatase 4)
- DUSP5 (dual specificity phosphatase 5)
- DUSP6 (dual specificity phosphatase 6)
- DYRK2 (dual specificity tyrosine phosphorylation regulated kinase 2)
- ETS2 (ETS proto-oncogene 2, transcription factor)
- FABP7 (fatty acid binding protein 7)
- FASTKD5 (FASTK mitochondrial RNA regulator 5)
- FLRT2 (fibronectin leucine rich transmembrane protein 2)
- FN1 (fibronectin 1)
- FOSL1 (FOS like 1, AP-1 transcription factor subunit)
- FOXJ3 (forkhead box J3)
- FOXO3 (forkhead box O3)
- FZD7 (frizzled class receptor 7)
- GADD45A (growth arrest and DNA damage inducible alpha)
- GADD45B (growth arrest and DNA damage inducible beta)
- GATA3 (GATA binding protein 3)
- GCH1 (GTP cyclohydrolase 1)
- GEM (GTP binding protein overexpressed in skeletal muscle)
- GZMB (granzyme B)
- HES1 (hes family bHLH transcription factor 1)
- HOXA10 (homeobox A10)
- IARS2 (isoleucyl-tRNA synthetase 2, mitochondrial)
- ID1 (inhibitor of DNA binding 1)
- IER2 (immediate early response 2)
- IER3 (immediate early response 3)
- IER5 (immediate early response 5)
- INSIG1 (insulin induced gene 1)
- IRS2 (insulin receptor substrate 2)
- IRX5 (iroquois homeobox 5)
- JAG1 (jagged canonical Notch ligand 1)
- KLF10 (KLF transcription factor 10)
- LDLR (low density lipoprotein receptor)
- LPIN1 (lipin 1)
- LRIG1 (leucine rich repeats and immunoglobulin like domains 1)
- MAD2L1BP (MAD2L1 binding protein)
- MAFB (MAF bZIP transcription factor B)
- MAFF (MAF bZIP transcription factor F)
- MARCKS (myristoylated alanine rich protein kinase C substrate)
- MAT2A (methionine adenosyltransferase 2A)
- MCL1 (MCL1 apoptosis regulator, BCL2 family member)
- MED13 (mediator complex subunit 13)
- MED17 (mediator complex subunit 17)
- MICAL2 (microtubule associated monooxygenase, calponin and LIM domain containing 2)
- MT1X (metallothionein 1X)
- MT2A (metallothionein 2A)
- MYBL1 (MYB proto-oncogene like 1)
- MYC (MYC proto-oncogene, bHLH transcription factor)
- NET1 (neuroepithelial cell transforming 1)
- NFIL3 (nuclear factor, interleukin 3 regulated)
- NFKBIA (NFKB inhibitor alpha)
- NKX3-1 (NK3 homeobox 1)
- NOTCH2 (notch receptor 2)
- NUP153 (nucleoporin 153)
- NUP62 (nucleoporin 62)
- PANK3 (pantothenate kinase 3)
- PDGFC (platelet derived growth factor C)
- PFKFB3 (6-phosphofructo-2-kinase/fructose-2,6-biphosphatase 3)
- PHLDA1 (pleckstrin homology like domain family A member 1)
- PPIF (peptidylprolyl isomerase F)
- PTPRO (protein tyrosine phosphatase receptor type O)
- PTX3 (pentraxin 3)
- PXDC1 (PX domain containing 1)
- RBM15 (RNA binding motif protein 15)
- RFTN1 (raftlin, lipid raft linker 1)
- RHOB (ras homolog family member B)
- RHOH (ras homolog family member H)
- RIN2 (Ras and Rab interactor 2)
- RPP38 (ribonuclease P/MRP subunit p38)
- S100A8 (S100 calcium binding protein A8)
- SCGB1D2 (secretoglobin family 1D member 2)
- SCGB2A2 (secretoglobin family 2A member 2)
- SEMA4C (semaphorin 4C)
- SERTAD2 (SERTA domain containing 2)
- SGK1 (serum/glucocorticoid regulated kinase 1)
- SHOX2 (SHOX homeobox 2)
- SLC20A1 (solute carrier family 20 member 1)
- SLC30A1 (solute carrier family 30 member 1)
- SLC38A2 (solute carrier family 38 member 2)
- SLC5A3 (solute carrier family 5 member 3)
- SMAD3 (SMAD family member 3)
- SOCS1 (suppressor of cytokine signaling 1)
- SOX9 (SRY-box transcription factor 9)
- SPOCK1 (SPARC (osteonectin), cwcv and kazal like domains proteoglycan 1)
- SUPV3L1 (Suv3 like RNA helicase)
- TACSTD2 (tumor associated calcium signal transducer 2)
- TBC1D9 (TBC1 domain family member 9)
- TBP (TATA-box binding protein)
- TFAP2C (transcription factor AP-2 gamma)
- TGIF1 (TGFB induced factor homeobox 1)
- THBS1 (thrombospondin 1)
- TIPARP (TCDD inducible poly(ADP-ribose) polymerase)
- TM4SF1 (transmembrane 4 L six family member 1)
- TXNIP (thioredoxin interacting protein)
- VEGFA (vascular endothelial growth factor A)
- WEE1 (WEE1 G2 checkpoint kinase)
- YTHDF1 (YTH N6-methyladenosine RNA binding protein F1)
- ZCCHC2 (zinc finger CCHC-type containing 2)
- ZEB1 (zinc finger E-box binding homeobox 1)
- ZFP36L2 (ZFP36 like 2 zinc finger CCCH-type)
- ZMIZ1 (zinc finger MIZ-type containing 1)
- ZNF217 (zinc finger protein 217)

Gene set: LJP006 MDAMB231 3H-BMS-387032-10
